SPATA5L1
Homo sapiens, CM4AI KOLF21J CRISPRi Gene Perturbation Atlas, Harmonizome

Up-regulated genes (205):
ABHD18, ACSL5, ADAM8, ADGRF3, AHSP, AKR7A3, ALB, ANGPTL4, ANKRD28, APOC4, ASCC1, AZGP1, B3GNT8, BOD1L1, BRICD5, BSND, BTC, C1QTNF9B, CALCOCO2, CARD16, CARD9, CASQ1, CBFA2T3, CCDC170, CCDC190,
CCDC83, CCL25, CD79A, CENPQ, CFAP65, CFHR3, CHST3, CIROZ, CPA4, CTRB2, CYP26B1, CZIB, DEFB124, DEPP1, DHX16, DRD3, DYSF, EFEMP2, ENPP3, EPHA5, EPOR, EXOC3L4, F7, FABP12, FAM240C,
FCER2, FCGR3B, FETUB, FFAR1, FGD1, FGF17, FHL5, FNDC11, FNDC9, FPR2, G3BP1, GABRA6, GABRR2, GAD2, GBA2, GDAP1L1, GHRH, GNG5B, GNG8, GPR12, GPR179, GPR20, GPR35, GPR37L1, GSTM5,
H3C13, HMX3, HRG, HRH4, ID2, IL21R, IL31RA, INHBC, JOSD2, KCNA2, KCNE1, KCNE2, KNG1, KNSTRN, LAIR1, LAMC1, LAPTM5, LCN15, LMX1B, LRG1, LRRC25, LRTM3, LYNX1, MAPK8IP2, MCM3,
MED28, MMP12, MOGAT3, MS4A13, MS4A6E, MYBPC1, MYBPC2, NKX6-1, NLRP6, NOBOX, NRSN1, NTN5, OR10A4, OR11H4, OR51I2, OR56A1, OR6B1, ORC3, OTOA, OTOF, PAGE4, PDK4, PECAM1, PLEK2, PMCH,
POLR2G, POSTN, POTEF, PPHLN1, PROX2, PROZ, PRR18, PRR27, PRR4, PRSS12, PRSS21, PRSS41, PSCA, PYHIN1, RASA3, RASA4, RASGRF1, RASL11A, RBBP8NL, RBM44, RBPMS, RESP18, RGPD4, RGS4, RLBP1,
RNF217, RPS6KA6, S100A1, SERPINA10, SFTPB, SGCA, SIX1, SKOR2, SLC22A24, SLC30A2, SLC52A1, SLC6A18, SLCO2B1, SLITRK1, SMIM31, SMIM45, SPACA3, SQOR, STAR, SULF1, SVEP1, SYNE3, TACSTD2, TAS2R13, TCF21,
TCIM, TIPE2, TLDC2, TLR7, TMEM151A, TMEM40, TMEM86A, TMEM86B, TMIGD3, TNFRSF13B, TNFRSF19, TRIB1, TRPV6, TSPAN11, TSPAN8, TTC36, U2SURP, UBL3, UGT1A8, ULBP1, UPF3A, VRK2, WFDC6, WFDC9, XNDC1N,
ZNF132, ZNF33A, ZNF674, ZNF98, ZPLD1
